Gene list: PRKCE knockdown 96h HT29
Species: Homo sapiens
Database: Enrichr library L1000 Kinase and GPCR Perturbations
Set type: genes differentially expressed after knockdown, knockout, mutation or overexpression of the named gene
Resource: https://clue.io/

Up-regulated or higher (300):
N4BP3, QSER1, KSR1, NIN, FHL5, CHRNG, KLF12, GGA1, PPBPP2, TXNL4A, ABCD2, CTAGE11P, CFAP46, PLSCR2, ABCC9, TTTY14, MTF1, COLQ, RASAL2, C8orf44, CHRNA10, CD226, INE1, AKIRIN2-AS1, FSTL4,
GP6, RNF8, ZBP1, ZSCAN5A, GLRA1, DENND6B, P4HA2, CABP5, HCG26, SPINT3, VPS37A, PLAG1, MRPS18B, HOXB13, BTN3A1, OTOF, AGTR2, LENEP, ATP6V0A2, KCND3, MARS1, CSNK1G1, ADCYAP1R1, TTTY2, TRAF3IP3,
PKIG, MADD, BRD7P3, GGTLC2, GOLGA6A, SSTR1, SEMA7A, FARS2, PSG11, TCF20, SLC39A9, USP29, CRYGB, RUVBL1, ULBP1, TMEM238L, CNIH3, PPARD, RPIA, XYLB, POFUT2, KCNJ14, LY6G6E, CRISP1, KIR2DL2,
GRM6, FMNL1, AVPR2, TAS2R14, BRSK2, INTS3, LOC145678, LOC79999, SDHB, NUP107, GPATCH4, CACNA1G, SIRPB1, GRM1, MSH6, NUDT7, ZNF143, KRT35, NOAZFP, SLC6A1, DKFZP434A062, LYZL6, ASMTL-AS1, CCDC82, PPFIA4,
MTMR8, NXF2, RPS2P45, VENTXP1, HUNK, SGCA, CFAP74, PAPPA2, APTX, RRP15, HEY2, ADGRE3, CHD7, WSCD2, AGFG2, AARS1, SARDH, SHMT2, LAMA1, OR1F2P, ZNF518A, MELK, ELAC1, TMEM121, CHTOP,
HIF3A, NEURL1, FMO6P, OR3A3, FAM224A, BTF3, RXYLT1, PHAF1, TTC38, SACK1E, IL21, LINC01565, KDSR, KATNA1, SCN2B, RFX3, RGS6, GCM1, PIK3R4, NPC1, IFNA10, DNAH2, APOL5, ABT1, TUBA8,
JAKMIP2, CBX8, PLCB2, SLC5A4, CORO7, ZCCHC4, JMJD6, KAZALD1, CACNG5, MTOR, DRD3, KLF17P1, TJP1, DPF3, KCNA6, LGALS13, ZFY, SLC45A2, C11orf16, RTF2, CDH15, CDK7, TCL6, CTAGE1, SF3B3,
CELF1, OTUD7B, OR7E19P, IBTK, EDA, ACSBG2, PARN, SNHG20, OXSR1, SLC22A13, PTGDR, RPL17, AOC2, NOS2, B3GALT1, C2orf42, URB2, STK38, LOC729164, IGSF9B, USP4, TNFSF12, BTN2A3P, ADAM30, ST7,
CRACDL, ADAMTSL4, SIRT5, EDDM3A, HIRIP3, TRAV8-3, ZNF507, KIAA0509, LOC441601, KIAA1614, MTHFD2, PCDHGB5, MYOG, MCF2L-AS1, LINC03124, RASGRF1, SIGLEC5, GLP1R, ZNF280A, MTHFSD, HRH4, ARK2N, HYDIN, DDO, SAMD4A,
TSKS, GRIK5, PACC1, MAGOH2P, HOXC11, ASIC3, TTPA, MAPK4, PLA2G2E, CRX, FAM90A1, SLC17A2, PSMD13, CHRNE, DDR1-DT, MAP2K5, CDKL5, ZNF205-AS1, TAS2R7, KIR2DL1, DNAJC24, WDCP, PPP2R5A, OR7A17, ACKR2,
MSL3, CYP19A1, OVOL2, CD28, RPLP0, NPAS3, SLC2A4, EIF3F, S1PR2, UTY, RAVER2, RINT1, ZNF343, SRF, LOC80054, PIK3C3, NMBR, PRM2, CHRD, HDAC2, ZIC4, ST8SIA5, MSI1, LRCH4, CEACAM21,
KRT33A, CEP104, CHST7, NR5A1, DIAPH3, LOC100131532, TMEM151B, TRAPPC10, FSCN3, AGO4, H2BC11, LONRF3, KIR2DL5A, ANP32CP, NECAP2, ZKSCAN3, CEP41, SMIM2, USP49, MKRN3, RGSL1, MTMR3, SLC8A1, GNA12, GHRH

Down-regulated or lower (300):
HAAO, CDC45, TRPC7, IGLV6-57, TOE1, TAPT1, DRC11, CCNK, IL17RC, SRRT, HERC3, C3orf36, VN1R1, NPPC, IZUMO4, CRYGC, H3-4, HOXB8, STK25, PLEKHA6, PSMB4, H1-3, PVT1, MCPH1, WNT8B,
NUP214, MED16, PSMD5, WRAP53, CDC42, MTUS2, RBPJL, MAP3K11, CCS, CLTC, ZNF771, ZNF671, ACBD4, MYO7B, PTBP1, FGF8, RPL9, KRT84, TLL2, TMOD2, TLR6, PCYT1B, C8A, RREB1, CYP2D6,
WNT16, POLD1, DRD2, F2RL2, GTSE1, ELP6, ADRB1, HLA-DRB6, LYRM1, NR3C1, PRAMEF11, PKD2L2, YTHDF1, OSBPL7, NPAS1, TSSK1B, CSNK1E, FAM204A, RFC1, ZNF675, HJURP, CHAF1A, AVP, SBF1, ZNF484,
PLK4, ATAD5, SLC9A3, ZNF79, KMT2D, KCNH1, C1orf159, ELAC2, BAZ2A, PRO2964, TUBGCP2, IQSEC2, DNASE1, MRPS18C, HOXA6, SIPA1, APC, ICMT, ZNF613, MACO1, ADRA1B, FOXL1, ATG9A, LMAN1L, MMP24,
ZNF174, EMSY, LOC100129648, TAF6L, ELOVL6, TM9SF1, FZR1, MBOAT7, ABO, CSF2, DTYMK, FCGR1A, FLJ20712, INTS1, DOK3, WDR18, MYH15, EML3, NOP14-AS1, ZNF254, BMP15, ELK4, MAN1A2, MUC8, POLR2I,
SH3GL1, GEMIN7, IFT122, PML, ATP2B3, RPL37, KIF25, GAPDH, SYPL1, GNAO1, FHIP2B, YWHAH-AS1, PRDM5, VIPR2, CLDN11, RAB3B, OSGIN2, SMC1A, SRD5A3, ELL, EIF5, RFXAP, BRD3OS, DGKQ, NCLN,
SETD2, LSM5, SMAD6, MAPK10, GADD45GIP1, SNTB2, PTPN9, RPS15A, PRPH2, MAP7D3, PTPRS, EXOC3, RAB30, SLC4A5, SLC25A6, KLHL1, HAND2, CLN6, FRMD8, ASB7, OGFOD2, MED31, CACNA1S, NDUFAF5, HPS1,
LMX1B, CENPO, CHPF2, PPP4R2, COQ4, HUS1, CNGB1, OCRL, PBOV1, FOXD2, RAB27B, AP4M1, RARB, BLTP1, ERGIC3, CHD5, PRKACG, TNNI3K, ZNF576, MTHFR, MAPK11, H2BC15, ADD1, SCCPDH, STEEP1,
ACAP2, NSD1, NCOR2, FARP2, HECW1, LOXL3, FGF16, SLC25A30, PRRG2, ANKS1B, RTEL1, MLL4, INPP5J, RALGPS1, MAEA, H2AC4, LMF1, CEND1, CDC27, NR2C2, NDUFB7, SMG1, LOC100507164, NUMA1, RUBCN,
DOT1L, KCNQ4, CEP97, PSMC3IP, C14ORF56, ZSCAN32, GPR27, HTR1D, NPVF, LMTK2, ZNF460, SYT5, PCDHB1, FAF2, DRICH1, B4GALT1, TSR3, TENT4A, FAM86C1P, ZNF467, ZNF142, P2RY4, HSPA12A, SLC12A4, FOXRED2,
SEC61A2, NPY2R, PRDM16, LINC00588, NRP2, SAA3P, ARHGAP1, DOCK5, GABRG3, NAA10, ZNF480, CDH20, DENND1B, RNASEL, RCAN3, CIRBP, BFSP1, AMIGO2, AGL, GTF2A1, DMC1, FAM76A, TSSK2, TERF2IP, DIAPH2-AS1,
HDLBP, H4C13, TTC33, ZNF335, TRMT2A, CDK10, ATP5F1D, DOHH, FGF6, ZNF471, ZSWIM1, ZNF549, DLGAP2, ECE1, IP6K1, PDS5A, MLST8, LATS1, SSTR4, RPL7, MSX2, FGF3, ZNF132, RPL27, IFT54
